Tamoxifen Cecum (GIST tumors) GSE64608
Mus musculus, Enrichr library RNA-Seq Disease Gene and Drug Signatures from GEO

Study: GSE64608
Set type: genes differentially expressed between conditions of a GEO RNA-seq study
Resource: http://www.ncbi.nlm.nih.gov/geo/

Up-regulated or higher (497):
Rpl14-ps1, Col6a2, Ddx17, Cd2ap, Gm9794, S100a10, Slc25a36, Pcp4l1, Rps3, Spon1, Akap11, Amotl1, mt-Nd6, Rps18, Rps27a, Olfml3, Vdac2, S100a6, Eif4a1, Lypd8, Rps23-ps1, Rpsa, Vmp1, B4galt1, Rpsa-ps10,
Ifit1bl1, Plekha5, St6galnac6, Npr2, Dhrs3, Plet1, Rpl30, Dstn, Tef, Tmed2, Mgat4c, Tspan1, mt-Atp6, Dsp, Prdx6, Rxfp2, Tmem176a, Slc1a4, Nos2, Serp1, Rps3a3, Serinc1, Rplp0, Rps6, Nucleolin,
Slc27a6, Lmo7, Col5a1, Atrnl1, C4b, Lgals3, Col6a1, Gas6, Aspn, Isoc1, Rpl32, Frs2, Sptssb, Saa3, Ints6l, Uaca, Duox2, Cdip1, Sat1, Luc7l2, Gda, Sdc1, Hnrnpu, Fmo2, Timp2,
Pde9a, Rpl9, Epcam, Trabd2b, Mgp, Trip12, Sgk1, Bub1, Btf3, Rpl24, Gm29216, Sipa1l1, Vegfa, Acta2, Hmcn2, Mrc1, Sln, Rps27, Tacc1, Fam177a, Ddb1, Arpc2, Lars2, Hmgb1, Ddx3x,
Rhbdf1, Enpp1, Cacna1d, Clca4b, Eif4g2, Ptp4a1, Lyz2, Gsn, Scarb2, Dynlt3, Fus, Ftl1, Fzd5, Muc2, Svil, Rpl10-ps3, Akr1a1, Rere, Ctxn3, Ankrd10, Cdh17, Ceacam1, Serpine2, Cnbp, Dnajc5,
Gapdh, Rps3a2, Rbm3, Ogt, Gm28661, Sparc, Txn1, Sh3bgrl, Rpl7, Rps25, Neo1, Ctsb, Col4a1, Muc17, Cpd, Rpl3, Slc12a2, Cdh1, Rps15a, Fbxl5, Son, Lcn2, Lamc2, Hnrnpa3, Sparcl1,
Rbpms, Rsrp1, Ip6k1, H3f3b, Tenm4, Eif4b, Perp, Gpx2, Ak3, P4hb, Etv5, Serpina3n, Enpep, Stat3, Rps5, Dsg2, Dcn, Slc38a2, Slc60a1, Rpl13a, Sprr2a1, Grina, Pmp22, Ms4a8a, Gm10275,
Chp1, Hnrnpk, Plxnb2, Rpl26, Srebf1, Cab39, Zfp512b, Dclk1, Rpl41, Skp1, Nfx1, Rpl31, Clk1, mt-Co3, Rps24, Ngfr, Sqstm1, Rack1, Ubr2, H3f3a, Cd63, Ly6c1, Lyve1, Limd1, Rpl10,
Capg, Stom, Cgnl1, Sf3b1, Tmem176b, Dmbt1, Rpl14, Gpx3, Nin, Anxa3, Tns1, Abca1, Erbin, Col23a1, Rnf10, Zranb2, Tagln, Apoe, Mef2a, St14, mt-Co2, Txnip, Col4a2, Serpinb9, Ctnnd1,
Hmgcs1, Idh1, Niban1, Sdcbp, Thbs1, Sh2d5, Rps14, Nsd1, Trim2, Rpl8, Pten, Vdac1, Lgmn, Serpinb6a, Matr3, B3galt5, Sesn1, Frem1, Rps4x, Snrnp70, Lamp1, Gm7536, Tmprss2, Gpa33, Plod2,
Atp6-ps, Elf3, Cirbp, Ece1, Col1a2, Ywhaz, Ctdsp2, Krt20, Pdgfra, Eef2, Hnrnpa1, Prom1, Socs2, Ly6m, Fkbp5, Ctnna1, Agl, Dazap2, Pam, Rpl11, Krt19, Tnxb, Rps16, Eif5, Pla2g7,
Morf4l1, Rpl21, Rpl23, Rpl36a, Ahnak, Rpl4, Rps2, Pkig, Igfbp7, Tgfbr3, Galnt18, Nudt4, Rbm5, Eif2s2, Abcc9, Ptprb, Krt8, Igf2r, Ctnnb1, Casp3, Mboat1, Hk2, Rbbp7, Eps8, Rgs5,
Myl9, Cygb, Sult1a1, Krt18, Pink1, Clca4a, Csrp1, Fat1, Rbm39, S100a11, Sprr2a3, Eya1, Hsd17b11, Golm1, Ap1b1, Leng8, Mmp2, Chd3, mt-Nd1, Mb21d2, Itm2c, Rac1, Eif1, Rps19, Ctsa,
Fstl1, Rps8, Slc6a6, Ppp1cc, mt-Co1, Srsf2, Tm9sf2, Myh11, Arglu1, Rabep1, Ehd4, Hnrnpdl, Lsp1, mt-Nd5, Dgat2, Chka, Atp2a3, Tmtc1, Cox6c, Ctla2a, Npm1, Rpl39, Synpo2, Pde5a, Rps12-ps3,
Thbs4, Slfn4, Gm28438, Rpl6, Ern1, Gdi2, Atp2a2, Reg3b, Ppp1r2, Ucp1, Muc13, Rpl7a, Gpnmb, Flnb, S100a14, Dcbld2, Itgb1, Rpl17, Ahcyl1, Mxd1, Rps17, Pnisr, Mxra8, Tsc22d1, Calm1,
Srsf5, Rab43, Cpe, Fth1, Ldha, Abat, Cxcl12, Rhoc, S100a16, Epas1, Igfbp3, Cdh11, Anxa1, Ctsd, Fcgr2b, Wdr26, Supt16, Lgals4, Khdc4, Clca3b, Gm7336, Gng12, Capn2, Zfp36l1, Slco2a1,
Zranb1, Emp1, Rpl35a, Hif1a, Adamdec1, Ppp2r5c, Selenop, Eif3e, Nisch, Gpc4, Dcaf8, Ly6a, Tpt1, Pgd, Dsc2, Rtn4, Tmem106b, Atosa, Eps8l3, Pcbp2, Sprr2a2, Igf1, Nell2, Ighg2c, Glul,
Ndufs2, Dab2ip, Ighg2b, Gclc, Ssr3, Usp1, Hipk1, Plce1, Ogfrl1, Aox1, Csnk1a1, Cldn4, Aff4, Anxa2, Serpinb1a, Txnrd1, Ewsr1, Ctsl, Ptbp2, Rpl3-ps1, Rpl19, Coxfa4l3, Xdh, Tnnt1, C3,
Rps9, Fzd4, Rpl10a-ps1, Vil1, Capns1, Cyp27a1, Picalm, Cldn7, Srsf11, Ca1, Ptp4a2, Plcb4, Sdc3, Tpd52, Aldh2, Gsto1, Psmc1, Atp2b1, Rps7-ps3, Col3a1, Lum, Gdf10, Ogn, Gramd1b, Gm15500,
Ampd3, Hspa4, Mmp14, Slc38a1, Coro2a, Ldb1, Srrm2, Pkm, Ptgs1, Chd9, Rbm25, Ube2d3, Igfbp4, Ccni, Prdx1, Clstn1, Bzw1, Misp, Serinc3, Itgav, RP24-560O24, Tax1bp1

Down-regulated or lower (498):
Hadha Slfn8 Abcc4 Samd9l Tmsb10 P4ha1 Spry4 Edn3 Map1a Phc2 Ubr4 Wwtr1 Hcls1 Ednra Casp12 Adar Ano6 Slc25a4 Gbp8 Nedd4 Hsph1 Dop1b Ifi204 Aida Ces2e
Rnd3 Gbp7 Tubb5 Slc25a5 Eif4e3 Ifi35 Uba7 H2-Q7 Pla2g4a Gbp4 Tacr1 Pde4c Nxn Fgf1 Serf2 Pdia4 Mllt3 Pigr Cyfip2 Gm12250 Atp5f1a Parm1 Npr3 Fam53b Stip1
Anks1 St3gal6 Usp18 Gm13889 Sp110 Me1 Ddr2 Parp10 Ifi203 Cd52 mt-Cytb Ucp2 Lgals3bp Chrnb1 Ifit1 Gvin1 Ptprf Cst3 Helz2 Rnf213 Pdia3 Trim56 Lman2 Tubb2a Lgals9
Macf1 Gpc1 Pde3a Gbp3 Map2k1 Tmbim6 Elovl7 Tle5 Trp53inp2 Pcdh7 Psmb9 Igkc Phf11d Gsdmc4 Dkk2 Marcks Batf2 Grem2 H2-DMa Tgtp1 Ifi27 Gbp6 Il6st Map1b Elovl6
H2bc4 Igsf3 Xaf1 Ifit2 Akr1c14 Prnp Cd8a Myh9 Psme2 Kitl Nrp2 C1qtnf2 Nf2 H2-Q10 Kit Sdha Slc2a6 Fn1 Herc6 Or2y7 Cxcl10 Serpina3f Oat C2 Gramd1a
Grn A2m Cdc50a Zfta Ccdc80 Vdac3 Pmepa1 Sting1 Il34 F3 Stmn1 Got1 Wfdc2 Tnfsf10 Eng Plekhg2 Nlrc5 Tmem184b Mal Bgn Anxa6 Ifi211 Zg16 Grb2 Lpcat4
Spock1 Numa1 Iigp1 Slc25a39 Scd1 Lgals1 Trim21 Ms4a4b Hap1 Uba1 Scn1b Clmp Rai14 Irf9 Fgl2 Pi4ka Dtx3l Rps3a1 Trim12c H2-Q6 Actn1 Tap1 Trak2 Apol6 Ldhb
Thbs2 H2-Aa Chpf Rcn3 Gpr20 Iigp1c Dnaja1 Ptms Coro1a H2-K1 Mlkl Adamts10 Bpifb1 Plekha2 Mdh1 Ccnd3 Sod3 Hao2 Calr Maoa Irgm1 Ms4a4d C1ra Armh4 Irf1
Lbh Aplp2 Igtp Irf7 Enc1 Irf8 Atp5f1b Lcp1 Ndrg4 H2-T22 Hand2 Ogdh Mavs Ifi208 Stat1 Cd81 Sptbn1 Idh3a Ces2c Psmb8 Gbp10 Sh3glb2 Ifi213 Ptprc Mndal
Parp14 Rcn1 Aco2 Pals2 Scube1 Ganab Dab1 AI854703 Bst2 Bpgm Tapbpl Cald1 Rtp4 Psme1 Pcdh17 Pygm Slco3a1 Laptm5 Anxa5 Tsc22d3 Igha Ank Gvin2 Pdk3 Dnaaf9
H2-DMb1 Trim30d Atp5mc1 Myl12a Dusp6 Eif2ak2 H2-Eb1 Cyp3a13 Dgkd Fads1 Ifi44l Adam19 Pde7b Samhd1 Mab21l2 Tgtp2 Hmgcs2 Tgm2 Oasl2 Znfx1 Pgm2 Spred1 Ptgfrn Pde2a Mlec
Apol9a Timp3 Tmx2 Slc37a2 Fam114a1 Msrb3 G3bp2 Serpinh1 Tspan13 Prss35 Pea15a Slc29a1 Stat2 Atp1a2 Tmem35a Cd47 Crispld2 Dbp Hsp90b1 Abcg1 Plod3 Eno1b Ifih1 Ifi206 Oas2
Ptn Ugcg Slfn2 Igfbp5 Serping1 Rell1 H2-D1 Gem Gm10053 Zc3hav1 Tap2 Gbp2b Selenbp1 Gm8355 Vwa5a mt-Nd4 Ifitm3 Parp9 Hspa8 Hsp90ab1 Tmem64 Gbp9 Hspa5 Gpm6b Cmpk2
P2ry14 Thbd Flt4 Aldoa Ret Gm8113 Cycs Fetub Myh10 B2m Actg1 Tmsb4x Ifi27l2a Ly6e Dhx58 Acat1 Pcolce Tpm4 Wnt5a Ptpa C1s1 Pde1b Tbx4 Cltc Slfn5
Gpr83 Fkbp4 Rarres2 Fgfr1 Rnf141 Cx3cr1 Nampt Usp35 Oas1g Shisa5 Ankfy1 Ghitm Atp1b1 Hspa4l Gvin4 Efcab14 Cnn2 Ldlr Tgfbi Gbp2 Got2 Gbp5 9930111J21Rik2 Hsp90aa1 Shc1
Cd24a Ccnd1 Ifit3b Calu Trim34a Ano1 Trim30a Lama1 Snx25 Ubc Sp100 Isg15 Ppargc1a Hexb Maf Gprasp1 Ciita Mylk mt-Nd2 Cmtm6 Jpt2 Clca1 Cox8a Tnni3 Ggt5
Atp11a Mep1a Ifi44 Zbp1 Cxcl9 Pdia6 Tor3a Mki67 Irgm2 Hapln1 Emsy Atp1a1 Jchain Gm12185 Ndfip1 Cpq Rigi Ifi47 Myo1e H2-Q5 Pcnx1 Itpr1 Morf4l2 Akap12 Clic4
Bmp1 Ccnd2 Acan Apol9b Icam1 Gja1 H2-Q4 Atp1b3 Hacd4 Adgrl2 Sec31a Hk1 Kcng4 Plekha6 mt-Nd4l Ctsc H2-T23 Cd44 Parp12 Pcdhga8 Itm2b Saa1 Ifit3 Tceal9 Scd2
Me2 Ifitm1 Arf4 Meis1 Aqp8 H2-M3 Tuba1b Psmb10 Itgal Hunk Csprs Loxl1 Crim1 Arl6ip5 Creb3l2 Pgam1 Tuba1a Ccn1 H2-Ab1 Tlr3 Ifitm2 Plvap Slc26a3 Odc1 Erap1
Hspa12a Trim12a Oas3 Laptm4a Parp11 Oxct1 Thrsp Abhd2 Pcdhgc3 Psap Gm43302 Chl1 Col5a2 Etv1 Serpina3g Ywhag Papss2 Susd6 Tapbp GM20388 Ptma Ube2l6 Oas1a
